Organism: Homo sapiens
Source: Harmonizome dataset LINCS L1000 CMAP Chemical Perturbation Consensus Signatures
Set type: small molecule perturbation
Association: gene-small molecule associations by differential expression of gene following small molecule perturbation
Measurement: gene expression by L1000 assay

Increased expression (322):
RPS14, KCNJ9, INO80D, AOC1, NEURL1, MRPL12, NQO1, CRYBB3, ABCG4, DHRS12, CYP26B1, RPS13, ERI3, GPR35, SLC7A10, TRIM16, RPL13, PPP2R1A, TNK1, WDR4, EDF1, LIMK1, BLTP2, NDRG4, RNASET2,
CAMK1, KCNIP2, NOX1, RHOB, ERAL1, LYRM9, MIR124-1HG, COL4A3, SCN5A, LEFTY1, LY6G6D, BFSP1, TAF6L, POM121, VAX2, ACTL7B, FUT6, ST7L, TSPY1, USP19, HNF1B, ATOH1, LIPE, EEF1AKMT2, AURKB,
STXBP2, DYRK1B, GPR37L1, GRM4, RBMS3, OR10H1, TP53, SHC3, TPSG1, GATB, ZNF669, DDX51, BIRC5, IFT22, JMJD7, AKIRIN1, GLRA2, FMO2, TRIP10, CBFA2T3, FGF17, SEMA4G, NBR2, EPS8L3, KDELR1,
EPHA1, ABHD14A, KANK3, CFAP410, EIF2S3, PGLS, TOM1L2, GPS1, ITIH5, SNN, CUEDC2, OXCT2, CLDN9, B3GNT4, SMG6, FUT3, FDXR, RARB, ZNF324B, CCDC57, PPP1R17, SENP3, PSG7, PARP3, OPA3,
WFDC8, PNPLA4, TUSC2, HROB, ABCF2, SNCB, NFKBIA, LLGL1, GRM1, ARHGEF15, PKD2L1, AGBL5, TNP1, GPR143, KLK15, PACS2, FAT2, CXCR4, MRPL28, GJD2, DRG2, LMX1B, EIF3G, CIZ1, ATP13A2,
OSBPL7, CNN2, MAPK13, NACC2, FCER2, TEX13B, LRRC61, SNX17, SLC18A1, FGF21, GABRA1, RFX2, MEGF8, CSNK2A2, HIGD1B, ZDHHC24, FOXP3, LEP, EXD3, NGF, TTC39A, TCF3, ST3GAL4, CNTN2, THEMIS2,
WSCD1, MECR, BRMS1, RPS15, CDX4, MUC2, SPTB, CATSPERG, IL36A, MRAS, WNT11, PYY2, DNAH17, PLA2G2D, ARF5, KRT8, DLX6, SPTBN2, RPS6, HMHB1, LRRN3, POLL, OR1F2P, TUBA8, SOCS7,
EIF5A, HCN2, DHX34, JPT1, SLC13A4, KLHL1, CTNNA3, ZNF79, MAL, ARHGAP44, ACTA2, ZFR2, KIF25, CDX2, IFNB1, PCCA, RASSF1, ADRA2B, MADCAM1, KIF1C, CAMKMT, TEX264, DNASE1L3, TERT, GATD3,
NRXN2, ZCWPW1, SLC8A2, RPS29, NKX2-8, RENBP, MTF2, CLIC3, ESPN, WFDC1, BAK1, IMPDH2, GPI, RCC1, PCDHGA1, KCNC1, PSG4, PTDSS2, KANSL3, ALX3, POMT2, PEX6, NLE1, ADIPOQ, ECHS1,
VPS13D, DNAH3, LSM4, CCL22, NCKIPSD, NRXN1, FBXW10B, PRMT1, FLOT2, WHRN, CHMP1B, DNAH2, HRH2, RNF186, SCN1B, ENTPD6, RUVBL2, C12orf43, CA11, GRIN2C, NTF3, TSSC4, C7, GPN2, LGALS3BP,
PIWIL2, VEGFB, HR, ACVRL1, WDR1, CASP5, RPH3A, PRICKLE3, OR2H1, IL22RA1, RBPJL, TNFRSF10C, NDUFA10, NEUROG1, SLC6A11, APEH, SLC38A12, NHLH2, SPPL2B, RAD51B, SPIDR, TBXAS1, PDE9A, ABCC3, NUP85,
NAGPA, MYH7B, VPREB1, GRTP1, EVPL, IVL, ADORA1, KIF5C, COL4A4, TRPV4, CEP112, FBXW4, ELAC1, CHRM4, BST2, TSPAN1, SPACA9, SEMA3G, IHH, STK11, TRIP13, IER3, RAD51D, ZNF639, CDHR2,
PSG6, FTL, ACOT8, CDH22, SLC25A10, SURF1, MUC13, GPA33, RNF126P1, KMT2D, SULT2B1, SURF2, EPHX1, RAB3IL1, TP73, CR2, CSK, UAP1L1, NR2F6, CDK16, RAB8A, NHEJ1

Decreased expression (246):
EPRS1 SLC11A2 GOLGA4 SMC4 ZBED4 ARHGEF26 ADAM8 CRELD2 LGALS8 ATP6V1E1 LARP4 TMEM97 MS4A2 FAM20B DDX1 SOX30 PPWD1 OLAH RGS2 UBR2 MAGOHB KRT81 DTWD1 RPS15A MBD4
ADCY7 FAM163A NOAZFP CAB39 GK3 PROZ ATP4B NDUFA6 LRP2BP LINC00115 JAKMIP2 SNRPA1 UBE3A MAN2A1 STC1 PGRMC1 USP15 SEMA3A TMOD2 SEC24D KIN VPS39 SEMA4A LPIN1 SH2B3
SEC61B KIF26B MMP16 RBX1 PTPN13 APOOL SYCP2 GLS2 ADH6 RO60 KNL1 SPATA6L IL26 WDR26 TOMM70 DGKE DRC9 ABI3BP RGS13 DNASE2B DNAJC9 HAX1 TEX2 SEL1L N4BP1
LINS1 EHHADH CEP55 CENPQ PTPRC EEF1AKMT3 IDS BCHE SOX11 BRCA2 TENM1 ANKRD28 UBE2B PTPN22 UPF2 ACYP1 SLC22A4 POU2F3 CYB5R1 AFF1 IL9 COBL GP6 GCNT2 ADAM2
RIOK2 CATSPERB GSAP PIK3R3 ARHGAP26 UAP1 SPCS3 VNN2 CYP39A1 CCDC144A ST13 EIF2S2 CYP2B6 CLIC4 RAPGEF5 CALML5 MSTN SMIM14 MAPK1 MLH1 AQP9 PHKB TMEM258 ACTL6A DPP4
SVIL BTAF1 DCTD UFSP2 PFDN2 STRAP XCR1 SIGLEC6 BTC RPA4 CYP27B1 PTPRR FGB GALK2 TM4SF4 HSD17B4 ATG2B APBB3 FAM8A1 AKR1D1 KLF8 NOP10 EOLA2-DT SLC25A17 ZSCAN32
OVGP1 MSL3 IGF2R INTS12 SGCD PPFIA1 ZNF80 ZNF480 RINT1 RGS4 CCR4 FOLH1B ELF2 CENPC MCF2L2 RAPGEF2 PPM1E PRSS12 KERA MMUT PCSK6 ZNF451 TTC17 PCDHGB5 GLT8D1
DHFRP3 DLG2 DAP3 GLYR1 CD2 CHIA RPS3A CDC37L1 THAP9 SERPINB7 COL6A2 UQCRQ AHCTF1 SLC2A2 RPGR CREG1 LUC7L CSNK1A1 ZNF81 KLKB1 TSPAN2 COMMD3 ASNS MTMR8 TRAPPC11
CYB5R3 LGR5 STK38L ZBTB6 DUSP11 DIAPH3 F12 STX17 EMILIN1 HERC4 SKAP1 BRD8 ARHGAP25 NPHP4 EXOC6B MFAP3 ZBTB33 CPEB3 MORC1 GTF2A2 REXO2 CLPX CRELD1 TMEM109 NUP205
GPLD1 H2BC5 DERA TPM1 C1QTNF3 TAF1A CYP7A1 BLZF1 STX16 PAX4 CTSL MAP3K7CL LTN1 NIN CLCA3P RAC1 EDEM3 EI24 ASB7 ADCY10 HNRNPA3P1

Gene list: BRD-K89194869
